# MCF7 UNC0631 100NM 24H

Organism: Homo sapiens
Source: Enrichr library Sciplex Drug Perturbation Signatures 2025
Set type: genes differentially expressed after treatment with a drug or compound
Resource: https://jaspar.elixir.no/

Up-regulated or higher (499):
AAK1, ABCC5, ABHD11, ABHD17B, ABHD17C, ACER2, ACER3, ADAMTS19, ADCY9, AFF1, AHCYL1, AHCYL2, AK3, ALCAM, ALDH3B2, ALG3, ANKRD13C, ANKRD13D, ANKRD52, AP2A2, AP2S1, AP3B1, APPL2, ARHGAP5, ARHGEF2,
ARID4A, ARIH2, ARPP19, ASH1L, ATF5, ATOSA, ATP1B1, ATP1B3, ATP6V0B, ATP8A2, ATRNL1, ATXN1, ATXN2, AURKA, BABAM2, BAG1, BASP1, BAZ1A, BAZ2A, BAZ2B, BCAR3, BCAS2, BCAS3, BLTP3B, BTBD2,
BTRC, CA12, CACNA1C, CALCR, CALR, CAMK2N1, CAMKMT, CAPN7, CASK, CBFA2T3, CCDC83, CCM2, CCSER1, CD47, CD63, CELSR2, CEMIP2, CENPC, CFAP161, CHD4, CHD8, CHN1, CHSY1, CIZ1, CKAP4,
CKS2, CLDN7, CLIC4, CLOCK, CLTC, CMTM6, CNNM4, CNPY3, COP1, CORO1B, COX6C, CPEB2, CRADD, CRY1, CSAD, CSNK1G2, CST3, CTBP2, CTCF, CTNNA3, CTNNB1, CTSD, CTSH, CTTN, CUX1,
CYB561, CYB561D1, DCAF5, DDI2, DDX23, DENND1A, DENND4C, DESI2, DIP2A, DIP2B, DIS3L2, DMWD, DMXL1, DNAJB6, DNMBP, DPEP2, DRAM1, DSCAM, DTNBP1, EEA1, EEF2, EHD1, EID1, EIF3H, EIF3K,
EIF4G3, ELOVL2, EMC3, EML5, ENOPH1, EPB41L1, EPC1, EPHA6, ERBB4, ESR1, ESYT2, ETFA, EXOC6B, EXT1, EXT2, EXTL3, EYA3, FADS2, FAM107B, FAM117B, FAM120A, FAM168A, FAR1, FBP1, FBXW11,
FBXW7, FDFT1, FDPS, FERMT2, FNBP1, FOXA1, FRYL, FUT8, GALNT6, GALNTL6, GAN, GATA3, GINM1, GINS1, GIT2, GMDS, GMNN, GNG12, GNGT1, GOLGA2, GPATCH8, GPC6, GPD2, GPR137C, GRB2,
GREB1L, GSK3B, GSPT1, GTF2F1, GTF3A, HADHA, HDGF, HECTD4, HECW2, HIP1, HIPK3, HJURP, HMGCS1, HNRNPF, HOOK2, HSCB, HSPA8, HYOU1, IGFBP4, IGSF3, INVS, IPO4, IQSEC1, ISOC1, ITFG2,
ITGAV, JAK1, JPT1, KALRN, KATNA1, KATNBL1, KDELR2, KDM6A, KIF13A, KLHDC10, KMT2C, KNL1, KPNA1, KRT18, KRT19, KRT8, KSR2, KTN1, LAPTM4B, LARP4, LDAH, LEMD3, LGALS3, LLGL2, LMAN2,
LMBR1, LMNA, LNX1, LPGAT1, LPP, LTBP1, LURAP1L, MACROD2, MAD1L1, MAGI3, MALRD1, MAN1A2, MAP2K5, MAP3K3, MAPK10, MAPKBP1, MARCHF3, MAST4, MBD5, MDM2, MDN1, METTL16, MMS19, MPP2, MRNIP,
MRPL4, MRPL41, MSI2, MTMR3, MTRFR, MUC1, MUC5B, MYO5C, MYOF, N4BP1, N4BP2L2, NAA25, NAALADL2, NAGK, NCAM2, NCEH1, NCKAP1, NCOA3, NEDD4, NEK7, NFATC2IP, NFIB, NINJ1, NMD3, NR4A2,
NR6A1, NRF1, NRG3, NUP210L, NUP43, NXNL2, OAZ1, OGFOD1, OLA1, OPHN1, OSBPL8, OSGIN2, OVOL2, P4HB, PACS1, PALB2, PALS1, PAPOLA, PARD6B, PCDHB16, PCF11, PCSK7, PEDS1, PHACTR2, PHF21A,
PHPT1, PIAS1, PKM, PKNOX1, PLCD3, PLCXD3, PLD3, PLXDC2, POLA1, POLDIP3, POLG2, PPCDC, PPIB, PPM1D, PPP1R12A, PPP1R15B, PRELID1, PREPL, PRKAA1, PRKAR2A, PRKCA, PRPF38B, PRRC2C, PRSS23, PSEN1,
PSMA6, PSMB7, PSMD2, PSMD6, PTPRK, R3HDM1, RAB30, RAB7A, RABEP1, RAD51B, RARA, RB1CC1, RBM4B, RBPMS, RCOR1, RDX, REPS1, RERE, RFX3, RGS6, RHEB, RHOBTB3, RIPK1, RNF167, RNF38,
RNF40, RNF43, RPRD1A, RPS15, RPS27, RPS5, RPS6KB1, RRN3, RTN3, RUNDC1, RUNX1, RUVBL2, S100PBP, SAMD12, SCAF8, SCAMP2, SCAPER, SCD, SCYL2, SEMA5A, SENP2, SEPTIN9, SERINC5, SFXN2, SH3BP5,
SIPA1L1, SKIL, SLC12A2, SLC25A25, SLC25A29, SLC25A39, SLC25A42, SLC26A2, SLC35B1, SLC38A2, SLC5A6, SLC7A2, SLCO4A1, SLIRP, SMAD5, SMC6, SMG6, SNX17, SNX3, SNX31, SOD2, SPATS2, SPG7, SPINT2, SPOPL,
SPPL2A, SPTBN1, SPTSSB, SQLE, SREK1, SRGAP1, SRPK1, SS18, SSH2, STARD10, STARD13, STAU1, STIL, SUPT3H, SYNE4, SYTL4, TAX1BP1, TBC1D9B, TCERG1, TDRD3, TESK2, TET2, TEX10, TEX14, TFAP2C,
TFF1, TFF3, THOC2, THSD4, TIPARP, TMBIM6, TMED2, TMED3, TMEM131, TMEM248, TMEM63B, TMEM65, TMEM68, TMPRSS4, TMTC3, TOB2, TOM1L2, TOP2A, TOP6BL, TOR1AIP1, TP53BP1, TPRG1, TPRN, TRA2A, TRAM1,
TRAPPC9, TRERF1, TRIB3, TRIM24, TRIM37, TRUB2, TSPAN13, TTC39A, TUBA1C, TUBD1, TUT7, UBAP2, UBE2K, UBN1, UGCG, UGDH, UNC45A, UPF3B, UPK2, USP12, USP32, USP37, USP53, VAPB, VAV3,
VCP, VGLL4, VMP1, VPS13A, VPS13B, VPS45, VPS72, WASL, WDFY3, WDR59, WNK1, WWOX, WWP1, XIAP, YWHAZ, ZCCHC14, ZFAND3, ZFHX2, ZFR, ZMYND11, ZMYND8, ZNF148, ZNF516, ZSWIM6

Down-regulated or lower (498):
IFITM3, DGKH, ADAM10, SRGAP2B, IGFBP5, CA4, HEATR6, XXYLT1, EIF3A, IQANK1, PARP14, CD44, RNF149, SLC9A7, MRTFA, BAZ1B, NQO1, SLC25A1, XYLT1, LY6E, CXXC5, POTEF, CSNK1G1, TMSB10, ERBB3,
HSP90B1, ZNF292, NOP58, XRCC5, FAU, INTS2, SIDT1, ZNF721, NRP1, POC5, ZNF217, SERINC1, NUMB, BRIP1, SIL1, ZNFX1, MREG, THOC7, TMEM150C, ITGB6, NEBL, GSE1, MAP3K2, HLCS, TENM3,
DLG5, APBB2, RPL36A, RERG, UBC, PAPSS2, NLK, TPR, NOTCH2, ABLIM1, MYO1B, NHS, SH3D19, PCED1B, TMEM131L, CCND1, PRR11, TRPM7, VSIG10, ATP9A, KIDINS220, RPL12, ARSG, DIAPH2, HS3ST3A1,
RPS29, COMMD10, DST, H3-3B, TPM3, METTL2A, MDM4, UBTF, VAV2, GTF2I, TMEM178B, MYO6, NVL, RPS14, AHNAK, MCCC2, BDP1, RAD21, MKI67, H1-10, SERPINA2, SPATA13, CDR2, EEF1A1, DSPP,
NSD1, MTA3, RPLP0, RNF213, RPS8, TFDP2, CADM1, TTC3, ADIPOR2, IMMP2L, PRKDC, MINDY2, SPOP, SLC19A1, ACYP2, MYO5A, SLC4A10, SLCO3A1, SYNE2, PFKFB3, SP100, HSP90AB1, SASH1, RBL1, TAGLN2,
PHF14, GFRA1, SHROOM2, GALC, ZBTB7A, UCP2, BMP7, ZNF638, BRD4, ZNF518A, AGR2, DCAF7, ITGB1, RTF1, EIF2AK2, PLEC, RPL35A, PABPC1, MRPL13, BCL2, ECPAS, IQGAP1, N4BP3, CAB39, CDC42BPB,
RSF1, BMPR2, CHD9, CACNG4, TRPS1, CSE1L, BLTP3A, SLC24A3, CPA6, KCNK6, CCDC47, MACC1, HRNR, AGAP1, RABGAP1L, SACK1B, PAN3, ZKSCAN1, SLC4A7, MGA, ASCC3, RPS6, OSBPL9, COBLL1, PICALM,
ITGB4, CCNI, NPAS3, GPRC5A, CERS6, GNA14, TUG1, HACD3, LRP5, SEC16A, SOX4, SMG1, CD24, CYP20A1, IWS1, RPL13A, RASA2, SLC44A1, ENOSF1, CLASP2, NCOR2, SUMF1, PBX3, SAMHD1, SMYD3,
RPS20, ST8SIA4, CYRIB, ZNF703, TAMM41, NR2F2, OGA, COL4A5, TMEM120B, ZNF609, USF3, RPL18, CDV3, NAV1, NF2, FTL, MYCBP2, RPL15, DAAM1, UBE2D2, ISG15, HECTD1, SERPINA3, KAT6B, PTPRF,
NKAIN1, NPEPPS, VPS54, TJP2, NCAPD2, NEO1, MAP3K20, TIAM2, FOXP1, BTG1, RPS2, GNAQ, WWC2, SULF2, SHTN1, RPS6KA3, ERCC6L2, KRT80, JARID2, VANGL1, AREG, PRRC2B, EMP2, HSPB1, SMAD3,
TGFB2, PUM2, TCF7L2, MROH1, FAF1, RSBN1L, ARL15, CTNND2, SVIL, TPT1, SCD5, ANP32B, RNF223, IGSF1, ACVR1, RNF19A, VKORC1L1, CARHSP1, ADGRG6, CTDSPL2, ZNF12, GTF3C1, JPT2, CEP95, WBP4,
SMARCC1, FMN1, PIK3C2A, RPL5, RPS3, TSEN2, BCAS1, PLCB1, GPR157, BIRC6, CDK6, MPHOSPH8, FBXL20, RPS18, IVD, SPG21, EVL, PLXNA4, RPTOR, CBX3, SUCLG2, MGAT5, HDHD3, SPIDR, SLC39A6,
DOCK4, ABHD2, CLDN4, IARS1, KLHL27, EIF4B, PPM1G, RPL11, NT5DC1, HMGXB4, HDAC8, KMT2A, BPTF, RAB31, SMURF1, PITPNC1, COG8, NARS2, ROCK1, INSR, THBS1, RPS21, ESYT1, TJP1, SERBP1,
TLK2, RPL27A, MBD4, KIF5B, HERC6, NT5C2, PARD3, DYNC1H1, CRIP2, RPL29, PUF60, UBE2E1, TRIM56, HUWE1, EPHA4, PKN2, UACA, RNF115, TULP4, RPL28, NEMF, CLDN3, GREB1, CAPZA1, SND1,
MRPS18B, CSDE1, HMCN1, STAT1, RPL23A, PDXK, FAM217B, AKAP13, USP13, PARP9, ASPM, ADNP, IFI6, AOPEP, MYH9, TMOD3, L2HGDH, UEVLD, THADA, RNF150, PBX1, RIGI, PKP4, RNF13, SRGAP2,
NCOA2, YWHAB, PSME1, VHL, ACTG1, CFAP44, GNB1, RPLP2, PPP2R5C, PCCA, NUCKS1, IFI27, SH3RF1, STK24, NCKAP5, BRCA1, GLCCI1, LARP1, ZFP36L2, GAPDH, SCAMP1, SPG11, RRP1B, RPS11, SPTLC2,
PPP6R3, PFN1, HSPD1, CELSR1, NUP98, HELZ, XPO1, BCR, NFATC2, CREBBP, DLG1, RAI1, IGF1R, CAPNS1, AGPAT3, PNN, INPP4B, PCNX4, MTDH, BLTP2, SEPTIN6, ACACA, TANC2, CCDC125, TENT2,
PPP3CA, RANBP17, ECE1, ACBD6, SYTL2, SF3B3, TMEM267, MLXIP, MAP4, PARP4, EFR3A, TPX2, EPN2, PPDPF, CMIP, GOLPH3L, ZC3HAV1, ABCA2, STX16, TMEM245, RNF216, DDX6, TRIM25, SENP6, SHANK2,
HNRNPC, ANKRD11, SGCG, ITPRID2, ATP8B1, NPNT, ADAR, LRP1B, NOL11, RAD23B, WDPCP, WDSUB1, WDR4, EIF4G1, PRKCE, ZNF710, IDH2, NRCAM, HIBADH, UTRN, CAMK1D, RPL30, CHD6, RAB1A, HIPK2,
GOLGA4, BSG, SDK1, SLC25A24, KMT5B, PROC, EHBP1, KYNU, NRIP1, CHURC1, COA1, SHISA9, NUDT19, FLNA, HP1BP3, PTPRA, LGALS3BP, LDLRAD3, CNDP2, CSNK2A2, LDLRAD4, BRK1, GALNT10
